Organism: Homo sapiens
Source: Enrichr library LINCS L1000 Chem Pert
Set type: genes differentially expressed after treatment with a drug or compound
Resource: https://clue.io/

Up-regulated or higher (65):
ABCC5, ACAT2, AK4, ALCAM, ALDH2, ALDOC, APOD, ATP6V1D, BHLHE40, BNIP3, BNIP3L, CAPN1, CCR1, CD163, CLDN3, CRYAB, CYFIP2, CYP1B1, CYP51A1, DHCR24, DHCR7, EBP, ENO2, ERG28, ERO1A,
FADS1, FADS2, FAM162A, FDFT1, FDPS, FOLR1, GLS, GNB5, GPI, HBB, HILPDA, HLA-DMA, HLA-DPB1, HMGCR, HMGCS1, HMOX1, HSD17B7, HSPA6, IDI1, INSIG1, LDLR, LSS, MSMO1, NDRG1, PGK1,
PRSS8, PRUNE2, RNMT, SC5D, SCD, SERPINA1, SLC6A8, SLC7A7, SQLE, STC1, TM7SF2, TMEM97, TPP1, USP7, VEGFA

Down-regulated or lower (58):
- ANXA1 (annexin A1)
- AZGP1 (alpha-2-glycoprotein 1, zinc-binding)
- BZW2 (basic leucine zipper and W2 domains 2)
- CAV1 (caveolin 1)
- CAV2 (caveolin 2)
- CDC45 (cell division cycle 45)
- COL3A1 (collagen type III alpha 1 chain)
- CPM (carboxypeptidase M)
- CSRP1 (cysteine and glycine rich protein 1)
- CSRP2 (cysteine and glycine rich protein 2)
- CXCL13 (C-X-C motif chemokine ligand 13)
- DHRS2 (dehydrogenase/reductase 2)
- DIRAS3 (DIRAS family GTPase 3)
- DMD (dystrophin)
- E2F2 (E2F transcription factor 2)
- EIF5 (eukaryotic translation initiation factor 5)
- ELANE (elastase, neutrophil expressed)
- EMP1 (epithelial membrane protein 1)
- F2R (coagulation factor II thrombin receptor)
- FABP5 (fatty acid binding protein 5)
- FJX1 (four-jointed box kinase 1)
- FYN (FYN proto-oncogene, Src family tyrosine kinase)
- GNG11 (G protein subunit gamma 11)
- GUCY1A1 (guanylate cyclase 1 soluble subunit alpha 1)
- HMG20B (high mobility group 20B)
- ITGA6 (integrin subunit alpha 6)
- ITM2A (integral membrane protein 2A)
- KIF20A (kinesin family member 20A)
- LCN2 (lipocalin 2)
- LMO4 (LIM domain only 4)
- LPL (lipoprotein lipase)
- LSM7 (LSM7 homolog, U6 small nuclear RNA and mRNA degradation associated)
- LTBP1 (latent transforming growth factor beta binding protein 1)
- MAFF (MAF bZIP transcription factor F)
- MAGEA3 (MAGE family member A3)
- MAGEA6 (MAGE family member A6)
- MARCKSL1 (MARCKS like 1)
- MCM3 (minichromosome maintenance complex component 3)
- MCM5 (minichromosome maintenance complex component 5)
- MCM7 (minichromosome maintenance complex component 7)
- MGP (matrix Gla protein)
- MYBL2 (MYB proto-oncogene like 2)
- NEFH (neurofilament heavy chain)
- NPTX2 (neuronal pentraxin 2)
- NPY1R (neuropeptide Y receptor Y1)
- NRIP1 (nuclear receptor interacting protein 1)
- PLAUR (plasminogen activator, urokinase receptor)
- PRSS21 (serine protease 21)
- QPCT (glutaminyl-peptide cyclotransferase)
- RFC2 (replication factor C subunit 2)
- ROBO1 (roundabout guidance receptor 1)
- RPS4Y1 (ribosomal protein S4 Y-linked 1)
- RRM2 (ribonucleotide reductase regulatory subunit M2)
- SERPINB2 (serpin family B member 2)
- TM4SF1 (transmembrane 4 L six family member 1)
- TPM1 (tropomyosin 1)
- VCL (vinculin)
- WWTR1 (WW domain containing transcription regulator 1)

Gene list: LJP005 BT20 24H-PHA-665752-10
